# CPC006 SW620 6H-BRD-K37865504-10.0

Organism: Homo sapiens
Source: Enrichr library LINCS L1000 Chem Pert
Set type: genes differentially expressed after treatment with a drug or compound
Resource: https://clue.io/

Up-regulated or higher (145):
NOP14-AS1, CXXC1, RADX, CHD8, ACSBG1, CDC14B, SMC1A, FKBP1A, ATG9A, PKP3, CCL19, CLCN7, ADRA1A, ANKRA2, ZNF83, CCL18, CYTH1, CEP131, AURKA, APMAP, DCAF6, HADHA, AP1M2, AOX1, DSG2,
ANGEL2, CREB3L1, ABHD2, HOMER2, SEC61A2, PIGB, RAC2, GPR22, CACNG4, RNH1, POP4, P2RY2, TWF2, BNIP3, HEMK1, EDA, NAXD, STX1A, HLF, SLC35F2, ATP6V0E1, GYS1, KARS1, HLTF, NFKBIA,
C2, TAF1D, CENPS, IL22RA1, LDB1, CAMK1D, ADCY2, NFATC4, AQP1, ALG8, AVEN, EIF4E2, HEBP1, BAP1, C1QB, CTRB2, PGRMC1, E2F2, EPHA3, CEP85, C1QA, BCL2L10, TCERG1, CDC42, ANXA2P1,
CACNG5, SH3BP5, BAX, ZKSCAN5, EHMT1, CAV2, KIAA0509, H4C4, CDC14A, EIF5B, PTK2B, MELK, ESR1, CYLD, CCNF, AZGP1P1, LPCAT4, ALG6, APRT, DKK3, CDC40, CASP10, GINS2, GGA1, HOXA11,
DNASE1L1, B9D2, ARID4B, BCLAF1, ATP6V1D, PPP2R5D, CHRNA4, HTR3A, ARMH3, EPS8L1, ASXL2, SNTB2, DNAI2, RBMX, CAPZA2, ANXA2P2, CAPN10, FGF5, BGN, TSKU, EEF1D, RBCK1, CMAS, AK2, EZH2,
HLA-DRA, DDIT4, JPT2, ASIC2, CTBP2, DICER1, CCDC91, CAV1, LST1, CCL5, DTNB, ARPC2, CEP72, XYLB, BATF, C10orf95, FRMPD1, AHNAK, DNAJC22, AICDA

Down-regulated or lower (31):
ABI2, ADAMTS8, ANGPT2, AOAH, APBA1, ASS1, CALCRL, CCNC, CDK10, DAXX, DPYSL4, DR1, DSN1, ERG28, ETF1, EYA2, FKBP4, HDGFL3, IGF1R, KAZN, KDM4B, MIIP, MISP, NALF2, NRIP3,
NRXN2, NUDT21, PGM5, PSMC4, SYNRG, TRAM2
